Set: CPC013 MCF7 24H-BRD-K93578426-10.0
Species: Homo sapiens
Database: Enrichr library LINCS L1000 Chem Pert
Set type: genes differentially expressed after treatment with a drug or compound
Resource: https://clue.io/

Up-regulated or higher (124):
- AKT3 (AKT serine/threonine kinase 3)
- ZNF407 (zinc finger protein 407)
- ITGB1BP2 (integrin subunit beta 1 binding protein 2)
- NPBWR2 (neuropeptides B and W receptor 2)
- CRY2 (cryptochrome circadian regulator 2)
- BHLHE40 (basic helix-loop-helix family member e40)
- KATNA1 (katanin catalytic subunit A1)
- ASCC3 (activating signal cointegrator 1 complex subunit 3)
- ANAPC5 (anaphase promoting complex subunit 5)
- DICER1 (dicer 1, ribonuclease III)
- AMACR (alpha-methylacyl-CoA racemase)
- ARTN (artemin)
- ADAR (adenosine deaminase RNA specific)
- IFT122 (intraflagellar transport 122)
- SYTL2 (synaptotagmin like 2)
- NR0B1 (nuclear receptor subfamily 0 group B member 1)
- BBX (BBX high mobility group box domain containing)
- LSM14A (LSM14A mRNA processing body assembly factor)
- FBXO24 (F-box protein 24)
- SUB1 (SUB1 regulator of transcription)
- PLS1 (plastin 1)
- ALPG (alkaline phosphatase, germ cell)
- CLEC16A (C-type lectin domain containing 16A)
- CCL17 (C-C motif chemokine ligand 17)
- GYS1 (glycogen synthase 1)
- FBXL6 (F-box and leucine rich repeat protein 6)
- CRYGC (crystallin gamma C)
- CALCRL (calcitonin receptor like receptor)
- APEH (acylaminoacyl-peptide hydrolase)
- APOOL (apolipoprotein O like)
- FERMT2 (FERM domain containing kindlin 2)
- CRYGB (crystallin gamma B)
- ADCYAP1 (adenylate cyclase activating polypeptide 1)
- ATF2 (activating transcription factor 2)
- GHR (growth hormone receptor)
- INVS (inversin)
- ID4 (inhibitor of DNA binding 4)
- KNG1 (kininogen 1)
- PRPF18 (pre-mRNA processing factor 18)
- TTC23 (tetratricopeptide repeat domain 23)
- CD8B (CD8 subunit beta)
- KAT7 (lysine acetyltransferase 7)
- OTOF (otoferlin)
- CNDP2 (carnosine dipeptidase 2)
- PPP6R1 (protein phosphatase 6 regulatory subunit 1)
- ABCF2 (ATP binding cassette subfamily F member 2)
- PMM2 (phosphomannomutase 2)
- COLGALT2 (collagen beta(1-O)galactosyltransferase 2)
- MAU2 (MAU2 sister chromatid cohesion factor)
- GTPBP8 (GTP binding protein 8)
- CELF2 (CUGBP Elav-like family member 2)
- BRF2 (BRF2 general transcription factor IIIB subunit)
- ADARB1 (adenosine deaminase RNA specific B1)
- CPNE6 (copine 6)
- DUSP22 (dual specificity phosphatase 22)
- CARMIL1 (capping protein regulator and myosin 1 linker 1)
- CYLD (CYLD lysine 63 deubiquitinase)
- AASS (aminoadipate-semialdehyde synthase)
- PRR5 (proline rich 5)
- PTK2B (protein tyrosine kinase 2 beta)
- APOE (apolipoprotein E)
- SNHG20 (small nucleolar RNA host gene 20)
- HIC2 (HIC ZBTB transcriptional repressor 2)
- ECHDC2 (enoyl-CoA hydratase domain containing 2)
- LAMP2 (lysosome associated membrane protein 2)
- AKR1A1 (aldo-keto reductase family 1 member A1)
- PRY (PTPN13 like Y-linked)
- ABCC8 (ATP binding cassette subfamily C member 8)
- NPRL3 (NPR3 like, GATOR1 complex subunit)
- EIF3A (eukaryotic translation initiation factor 3 subunit A)
- CEBPB (CCAAT enhancer binding protein beta)
- RELB (RELB proto-oncogene, NF-kB subunit)
- RECK (reversion inducing cysteine rich protein with kazal motifs)
- BABAM2 (BRISC and BRCA1 A complex member 2)
- MAPKBP1 (mitogen-activated protein kinase binding protein 1)
- CAPRIN1 (cell cycle associated protein 1)
- CHRNA2 (cholinergic receptor nicotinic alpha 2 subunit)
- AKIRIN2-AS1
- CCDC144A (coiled-coil domain containing 144A)
- DTL (denticleless E3 ubiquitin protein ligase adapter)
- AGRN (agrin)
- USP14 (ubiquitin specific peptidase 14)
- PNLIPRP2 (pancreatic lipase related protein 2 (gene/pseudogene))
- CFH (complement factor H)
- ADCK2 (aarF domain containing kinase 2)
- TATDN2 (TatD DNase domain containing 2)
- PTPRC (protein tyrosine phosphatase receptor type C)
- FYN (FYN proto-oncogene, Src family tyrosine kinase)
- ATP6V0E1 (ATPase H+ transporting V0 subunit e1)
- IL1R2 (interleukin 1 receptor type 2)
- DBP (D-box binding PAR bZIP transcription factor)
- TBC1D1 (TBC1 domain family member 1)
- CCL18 (C-C motif chemokine ligand 18)
- DPM2 (dolichyl-phosphate mannosyltransferase subunit 2, regulatory)
- RAB14 (RAB14, member RAS oncogene family)
- PRR14 (proline rich 14)
- BRD3OS (BRD3 opposite strand)
- CACYBP (calcyclin binding protein)
- CEP85 (centrosomal protein 85)
- ST3GAL6 (ST3 beta-galactoside alpha-2,3-sialyltransferase 6)
- SHC1 (SHC adaptor protein 1)
- ITGB3 (integrin subunit beta 3)
- NR0B2 (nuclear receptor subfamily 0 group B member 2)
- COL10A1 (collagen type X alpha 1 chain)
- GPD2 (glycerol-3-phosphate dehydrogenase 2)
- DECR2 (2,4-dienoyl-CoA reductase 2)
- ADH5 (alcohol dehydrogenase 5 (class III), chi polypeptide)
- NR2F6 (nuclear receptor subfamily 2 group F member 6)
- BMAL1 (basic helix-loop-helix ARNT like 1)
- MARS1 (methionyl-tRNA synthetase 1)
- LOC100499177
- DENR (density regulated re-initiation and release factor)
- EPS8 (EGFR pathway substrate 8, signaling adaptor)
- SNX6 (sorting nexin 6)
- GAPDH (glyceraldehyde-3-phosphate dehydrogenase)
- RBM6 (RNA binding motif protein 6)
- ATP6V0C (ATPase H+ transporting V0 subunit c)
- FUBP1 (far upstream element binding protein 1)
- IPO13 (importin 13)
- ZWINT (ZW10 interacting kinetochore protein)
- KHDRBS3 (KH RNA binding domain containing, signal transduction associated 3)
- CEBPD (CCAAT enhancer binding protein delta)
- DKFZP434A062 (uncharacterized LOC26102)
- ACHE (acetylcholinesterase (Yt blood group))

Down-regulated or lower (39):
ADAM3A, ADAM5, AMH, ARL2BP, ARRB2, ASNS, ASXL2, ATAD3A, ATP2B2, CASP2, CCHCR1, CCNC, CIRBP, CPNE6, DDX19A, DNASE1L1, DUSP4, DYNLL1, EED, FKBP4, GFI1B, GRTP1, GUCY1A2, H2AC4, H2AC6,
HNRNPA3, NIBAN1, OPLAH, OXA1L, PCM1, PDE4DIP, POU4F2, RAI14, RPS6, STAT5B, TGFBR2, TRAM2, UBE2L6, YRDC
